Organism: Homo sapiens
Source: Enrichr library LINCS L1000 Chem Pert
Set type: genes differentially expressed after treatment with a drug or compound
Resource: https://clue.io/

Up-regulated or higher (29):
- ATP8B2 (ATPase phospholipid transporting 8B2)
- BAX (BCL2 associated X, apoptosis regulator)
- CD44 (CD44 molecule (IN blood group))
- CEP76 (centrosomal protein 76)
- CMAS (cytidine monophosphate N-acetylneuraminic acid synthetase)
- CPD (carboxypeptidase D)
- DICER1 (dicer 1, ribonuclease III)
- EDA2R (ectodysplasin A2 receptor)
- GJA5 (gap junction protein alpha 5)
- GZMK (granzyme K)
- HSP90B1 (heat shock protein 90 beta family member 1)
- ITCH (itchy E3 ubiquitin protein ligase)
- ITIH4 (inter-alpha-trypsin inhibitor heavy chain 4)
- JUN (Jun proto-oncogene, AP-1 transcription factor subunit)
- KCNA3 (potassium voltage-gated channel subfamily A member 3)
- KCND3 (potassium voltage-gated channel subfamily D member 3)
- KLHL26 (kelch like family member 26)
- MEAK7 (MTOR associated protein MEAK7)
- MRPL24 (mitochondrial ribosomal protein L24)
- NPAS1 (neuronal PAS domain protein 1)
- ODR4 (odr-4 GPCR localization factor homolog)
- PLCE1 (phospholipase C epsilon 1)
- PTK2B (protein tyrosine kinase 2 beta)
- PTMA (prothymosin alpha)
- RBFOX1 (RNA binding fox-1 homolog 1)
- SLC29A1 (solute carrier family 29 member 1 (Augustine blood group))
- TADA3 (transcriptional adaptor 3)
- ZZEF1 (zinc finger ZZ-type and EF-hand domain containing 1)
- ZZZ3 (zinc finger ZZ-type containing 3)

Down-regulated or lower (45):
- ADK (adenosine kinase)
- AMACR (alpha-methylacyl-CoA racemase)
- AMDHD2 (amidohydrolase domain containing 2)
- ANGPTL2 (angiopoietin like 2)
- ANKRA2 (ankyrin repeat family A member 2)
- APOC4 (apolipoprotein C4)
- AQP1 (aquaporin 1 (Colton blood group))
- ARID5B (AT-rich interaction domain 5B)
- ARPC2 (actin related protein 2/3 complex subunit 2)
- ATP6V0E2 (ATPase H+ transporting V0 subunit e2)
- ATXN7L1 (ataxin 7 like 1)
- BABAM2 (BRISC and BRCA1 A complex member 2)
- BHLHE40 (basic helix-loop-helix family member e40)
- BRAP (BRCA1 associated protein)
- CA4 (carbonic anhydrase 4)
- CARD8 (caspase recruitment domain family member 8)
- CDC25B (cell division cycle 25B)
- CENPS (centromere protein S)
- CHRNG (cholinergic receptor nicotinic gamma subunit)
- CLDN7 (claudin 7)
- CLINT1 (clathrin interactor 1)
- CNTLN (centlein)
- CSH1 (chorionic somatomammotropin hormone 1)
- CTTN (cortactin)
- DENR (density regulated re-initiation and release factor)
- EDNRB (endothelin receptor type B)
- FAM114A2 (family with sequence similarity 114 member A2)
- FAM149B1 (family with sequence similarity 149 member B1)
- FMO2 (flavin containing dimethylaniline monoxygenase 2)
- GAL (galanin and GMAP prepropeptide)
- GYG2 (glycogenin 2)
- HCG4 (HLA complex group 4)
- HDAC6 (histone deacetylase 6)
- HDGFL3 (HDGF like 3)
- HSD17B12 (hydroxysteroid 17-beta dehydrogenase 12)
- LGI1 (leucine rich glioma inactivated 1)
- MAPKAPK2 (MAPK activated protein kinase 2)
- PRKAR1A (protein kinase cAMP-dependent type I regulatory subunit alpha)
- PRKAR1B (protein kinase cAMP-dependent type I regulatory subunit beta)
- RECK (reversion inducing cysteine rich protein with kazal motifs)
- SKIC2 (SKI2 subunit of superkiller complex)
- SMNDC1 (survival motor neuron domain containing 1)
- SORBS3 (sorbin and SH3 domain containing 3)
- TMCO1 (transmembrane and coiled-coil domains 1)
- WASHC5 (WASH complex subunit 5)

Gene list: CPC013 PC3 6H-BRD-K83336168-10.0
